Organism: Homo sapiens
Source: Enrichr library LINCS L1000 Chem Pert
Set type: genes differentially expressed after treatment with a drug or compound
Resource: https://clue.io/

Up-regulated or higher (16):
JUN, GYG2, ADH5, CALY, ASRGL1, DCAF10, SLC27A3, KIF5C, UBE2C, C5, GRID2, VWA7, CCL25, PTK2B, CDH3, C2CD5

Down-regulated or lower (11):
- ZNF83 (zinc finger protein 83)
- SNHG20 (small nucleolar RNA host gene 20)
- GCAT (glycine C-acetyltransferase)
- AKAP13 (A-kinase anchoring protein 13)
- PRR5 (proline rich 5)
- EHMT1 (euchromatic histone lysine methyltransferase 1)
- AICDA (activation induced cytidine deaminase)
- CASKIN2 (CASK interacting protein 2)
- RAC2 (Rac family small GTPase 2)
- ACO2 (aconitase 2)
- FDFT1 (farnesyl-diphosphate farnesyltransferase 1)

Gene set: CPC006 A375 6H-lonidamine-177.6
